Organism: Homo sapiens
Source: Enrichr library LINCS L1000 Chem Pert Consensus Sigs
Set type: genes differentially expressed after treatment with a drug or compound
Resource: https://maayanlab.cloud/sigcom-lincs/#/Download

Up-regulated or higher (244):
ABAT, ABCA5, ABCG2, ABLIM1, ACAA2, ACADVL, ACKR3, ACSL1, ACTA2, ACTN2, ADGRG2, AHNAK, ALDH1A3, ANPEP, APOA1, ARGLU1, ATP1A2, ATP2B4, ATP6V1D, ATR, AZGP1, BCHE, BEX3, BHMT2, CA3,
CADM1, CAP2, CARD8, CCDC92, CCL18, CCNL2, CD40, CD93, CD99, CDC20, CDS1, CES2, CHI3L1, CKM, CLEC11A, CLIC4, CLIC5, COL3A1, COL4A1, COL4A2, COL5A2, COX6A2, COX7A1, CRCT1, CRYAB,
CSAD, CSF2RB, CSRP3, CYB5R2, CYP2C18, CYP2C8, CYP3A5, DCHS1, DDX3Y, DIO2, DLK1, DMPK, DRAM1, DSC2, DUSP11, DYNC1LI2, EBLN2, ECHDC2, ECM1, EFNB2, EIF1AY, ENPEP, ESR1, ESYT1, F13A1,
FABP4, FADS2, FAM169A, FBN2, FBXW7, FHL1, FILIP1L, FLT1, FRZB, FSTL1, FXYD6, GABRE, GALNT11, GATA2, GMFG, GNG10, GOLGA8A, GOLGA8H, GPATCH2, GPER1, GPR161, GSAP, HACD2, HEATR1, HMGCS1,
HOPX, HOXA5, HSDL2, HSPG2, IARS2, IDI1, IFI27, IFI6, IFIT1, IFITM2, IFITM3, IFT57, IGF1, IL11RA, IL32, ISLR, KDM5D, KIAA0753, KLHL41, KLK10, KLK11, KLK5, LAMA4, LAMB2, LGALS4,
LPCAT1, LUC7L3, MAF, MAOB, MAPKAPK2, MAST2, ME1, MECOM, MFAP5, MGP, MMP2, MPDZ, MSANTD2, MTR, MTTP, MYBL1, MYBPC1, MYH2, MYL1, MYL2, MYO6, MYOM2, MYOT, NES, NETO2,
NFAT5, NFATC3, NINL, NKTR, NPIPB3, NUTF2, ORM1, P2RY14, PAGE4, PCK1, PCSK5, PDLIM5, PDPN, PDZD2, PDZK1, PGAM1, PGC, PHACTR2, PHYH, PIEZO2, PIK3C2B, PLA2G2A, PLEKHM1, PNISR, PPIC,
PPP1R13B, PRKD1, PROM1, PTCH1, PTP4A3, RAB29, RABEP2, RAMP1, RARRES2, RASGRP1, RBM6, REV3L, RPS4Y1, RSRP1, RTN2, RUFY3, S100A8, SCAF4, SCRG1, SDC3, SELENOP, SEMA6A, SESN1, SFTPB, SKP2,
SLC16A1, SLC2A5, SLC39A14, SLC46A3, SLC47A1, SLF2, SLN, SMPX, SMTN, SPARCL1, SPG7, SRSF5, STON1, SUB1, SYNM, TAGLN, TEAD1, TFPI, THBS3, TIMP3, TMCC1, TMEM176B, TMEM50A, TMSB15A, TNNC1,
TNNI1, TNNT1, TNS3, TPD52, TPM3, TRAF5, TRPS1, TTN, USP7, USP9Y, VEGFA, VNN1, VPS13A, ZBTB20, ZDHHC6, ZFC3H1, ZNF211, ZNF586, ZNF721

Down-regulated or lower (244):
ACOT9, ACP1, ADGRE5, AGR2, AHSP, AKAP12, AKR1C1, AKR1C2, ALDH3B1, ARRB2, ASNS, ATF3, ATF4, ATG101, ATP5MC2, AUTS2, AXIN1, AZIN1, BAG1, BASP1, BCAT1, BCL7A, BET1, BTG3, C2CD2,
CAST, CD48, CD74, CD9, CDK2AP2, CDKN1C, CEMIP, CEP57, CFB, CHAC1, CHEK2, CHMP4A, CHST2, CLU, CMPK1, COG5, COPS7A, CPB1, CRYM, CSTA, CTH, CTSS, CXADR, CXCL2, CXCL5,
CXCL8, CXCL9, CYBA, CYCS, CYFIP2, CYP4B1, DAP, DCK, DCLK1, DDIT3, DDX10, DEFB1, DENND5A, DNAJC12, DNM1L, DTX4, DUSP6, E2F2, EEF1E1, EGR1, EHF, EIF2S3, EIF4EBP1, EIF5, ENTPD3,
EPS8, ERMP1, ESRP1, ETS2, EXOSC5, EYA1, FA2H, FAM107A, FAM13A, FAM171A1, FGFR3, FLT3, FOLR1, FOSB, FTL, FXYD2, G3BP1, GALNT3, GCH1, GDF15, GNAI1, GNAL, GNAQ, GNG11, GOLT1B,
GPI, GPX1, GPX2, GRIA2, GSTZ1, HDAC9, HERPUD1, HEY1, HGF, HIGD2A, HIRA, HK2, HLA-DQA1, HLA-DRA, HLTF, HMGA1, HSPA6, IDO1, IGBP1, IKZF1, INA, ITGB1BP1, JARID2, JCHAIN, KCNAB2,
KCNS3, KCTD12, KDELR3, KLF4, KRT19, KYNU, LARP6, LEFTY1, LGALS3, LILRA4, LOX, LPAR1, LSP1, MAD1L1, MAL, MAP7, MAPKAPK5, MBP, MDFIC, MID1IP1, MMD, MMP1, MPC1, MSMB, MUC5AC,
NDRG1, NQO1, NR2F1, NR4A2, NRGN, NTRK2, NTS, PCBP1, PDE10A, PDE1A, PDK4, PDP1, PELI2, PFDN2, PFDN5, PIGR, PIP4K2A, PLA2G4A, PLXNC1, POLD4, POLR2I, PON3, POPDC3, PPARG, PPOX,
PPP1R15A, PPP3CA, PRKAR2B, PSAT1, PSCA, PTGDS, PTGER2, PTGES, PYCR1, QDPR, RARRES1, RCAN1, RFC2, RNASE6, RNF167, RPS5, RSL1D1, S100P, SAT1, SCNN1B, SEC13, SERP1, SERPINB2, SERPINE1, SERPINI1,
SH3YL1, SHMT2, SIK1, SLC1A5, SLC38A2, SLC39A4, SLC44A4, SLC4A1, SLC7A1, SLC7A11, SMARCA2, SMC1A, SNAP25, SORBS2, SPINT1, SPP1, SPTSSA, SRC, SRPX, SSBP2, STC1, STEAP1, STXBP2, SYT1, TACSTD2,
TBC1D4, TBC1D8, TCEA1, TCL1A, TCP1, TESC, TFF1, TFPI2, THBD, TOX3, TRIM29, TSC22D1, TSPAN1, UPK1B, VAV3, VLDLR, WFDC2, ZEB2, ZFAND1

Gene list: Spironolactone
